Set: CPC006 PL21 6H-vorinostat-11.1
Species: Homo sapiens
Database: Enrichr library LINCS L1000 Chem Pert
Set type: genes differentially expressed after treatment with a drug or compound
Resource: https://clue.io/

Up-regulated or higher (125):
- ABR (ABR activator of RhoGEF and GTPase)
- ACADL (acyl-CoA dehydrogenase long chain)
- ACOX1 (acyl-CoA oxidase 1)
- ADCK2 (aarF domain containing kinase 2)
- ADORA2B (adenosine A2b receptor)
- AHCYL2 (adenosylhomocysteinase like 2)
- AKAP9 (A-kinase anchoring protein 9)
- ALDH7A1 (aldehyde dehydrogenase 7 family member A1)
- ALDOB (aldolase, fructose-bisphosphate B)
- ALG12 (ALG12 alpha-1,6-mannosyltransferase)
- AMDHD2 (amidohydrolase domain containing 2)
- ANKRA2 (ankyrin repeat family A member 2)
- ANXA11 (annexin A11)
- AOC3 (amine oxidase copper containing 3)
- AP3S2 (adaptor related protein complex 3 subunit sigma 2)
- APOC4 (apolipoprotein C4)
- APOE (apolipoprotein E)
- ARF3 (ARF GTPase 3)
- ARHGAP28 (Rho GTPase activating protein 28)
- ARL4C (ARF like GTPase 4C)
- ASIP (agouti signaling protein)
- ASL (argininosuccinate lyase)
- ATP6V0A1 (ATPase H+ transporting V0 subunit a1)
- ATXN2L (ataxin 2 like)
- AURKA (aurora kinase A)
- BABAM2 (BRISC and BRCA1 A complex member 2)
- BACE2 (beta-secretase 2)
- BAX (BCL2 associated X, apoptosis regulator)
- BHMT2 (betaine--homocysteine S-methyltransferase 2)
- BIRC2 (baculoviral IAP repeat containing 2)
- BRD3OS (BRD3 opposite strand)
- CA12 (carbonic anhydrase 12)
- CACNA1D (calcium voltage-gated channel subunit alpha1 D)
- CANX (calnexin)
- CAPN9 (calpain 9)
- CCNA1 (cyclin A1)
- CCNB1 (cyclin B1)
- CCND2 (cyclin D2)
- CDK13 (cyclin dependent kinase 13)
- CDKN2A (cyclin dependent kinase inhibitor 2A)
- CEP85 (centrosomal protein 85)
- CEP97 (centrosomal protein 97)
- CLCA2 (chloride channel accessory 2)
- CLPTM1 (CLPTM1 regulator of GABA type A receptor forward trafficking)
- CMA1 (chymase 1)
- COL18A1 (collagen type XVIII alpha 1 chain)
- COPS7B (COP9 signalosome subunit 7B)
- COPS8 (COP9 signalosome subunit 8)
- CORO1A (coronin 1A)
- CREG1 (cellular repressor of E1A stimulated genes 1)
- CRH (corticotropin releasing hormone)
- CTAGE11P (CTAGE family member 11, pseudogene)
- CTBP2 (C-terminal binding protein 2)
- CTSL (cathepsin L)
- CTSS (cathepsin S)
- CXCL10 (C-X-C motif chemokine ligand 10)
- CXCL11 (C-X-C motif chemokine ligand 11)
- CXCR5 (C-X-C motif chemokine receptor 5)
- DDX19A (DEAD-box helicase 19A)
- DGCR8 (DGCR8 microprocessor complex subunit)
- DKC1 (dyskerin pseudouridine synthase 1)
- DMAC2 (distal membrane arm assembly component 2)
- DNAH3 (dynein axonemal heavy chain 3)
- DNPH1 (2'-deoxynucleoside 5'-phosphate N-hydrolase 1)
- DR1 (down-regulator of transcription 1)
- DSG2 (desmoglein 2)
- DST (dystonin)
- DUSP22 (dual specificity phosphatase 22)
- EDNRA (endothelin receptor type A)
- EMG1 (EMG1 N1-specific pseudouridine methyltransferase)
- ERBB3 (erb-b2 receptor tyrosine kinase 3)
- ESRRA (estrogen related receptor alpha)
- FAM120A (family with sequence similarity 120 member A)
- FAM174C (family with sequence similarity 174 member C)
- FAM182B (family with sequence similarity 182 member B)
- FASTKD5 (FASTK mitochondrial RNA regulator 5)
- FZD1 (frizzled class receptor 1)
- GADD45A (growth arrest and DNA damage inducible alpha)
- GALK2 (galactokinase 2)
- GALR2 (galanin receptor 2)
- GBE1 (1,4-alpha-glucan branching enzyme 1)
- GHR (growth hormone receptor)
- GNAS (GNAS complex locus)
- GOLGB1 (golgin B1)
- GTF2H3 (general transcription factor IIH subunit 3)
- H2AX (H2A.X variant histone)
- HMOX2 (heme oxygenase 2)
- HS2ST1 (heparan sulfate 2-O-sulfotransferase 1)
- HSPA4 (heat shock protein family A (Hsp70) member 4)
- HSPH1 (heat shock protein family H (Hsp110) member 1)
- IGHM (immunoglobulin heavy constant mu)
- IMPDH1 (inosine monophosphate dehydrogenase 1)
- ITGB3 (integrin subunit beta 3)
- KIAA0753 (KIAA0753)
- KIT (KIT proto-oncogene, receptor tyrosine kinase)
- KNOP1 (lysine rich nucleolar protein 1)
- LSM14A (LSM14A mRNA processing body assembly factor)
- MAP7D1 (MAP7 domain containing 1)
- MAPKBP1 (mitogen-activated protein kinase binding protein 1)
- MARS1 (methionyl-tRNA synthetase 1)
- MELK (maternal embryonic leucine zipper kinase)
- NFIB (nuclear factor I B)
- NR2F6 (nuclear receptor subfamily 2 group F member 6)
- NSG2 (neuronal vesicle trafficking associated 2)
- NUDCD3 (NudC domain containing 3)
- PACSIN3 (protein kinase C and casein kinase substrate in neurons 3)
- PNLIPRP2 (pancreatic lipase related protein 2 (gene/pseudogene))
- POU3F2 (POU class 3 homeobox 2)
- POU4F2 (POU class 4 homeobox 2)
- PTPRF (protein tyrosine phosphatase receptor type F)
- RARB (retinoic acid receptor beta)
- RASA1 (RAS p21 protein activator 1)
- RETREG2 (reticulophagy regulator family member 2)
- RPS6KA1 (ribosomal protein S6 kinase A1)
- SDHAF3 (succinate dehydrogenase complex assembly factor 3)
- SKIC8 (SKI8 subunit of superkiller complex)
- ST3GAL6 (ST3 beta-galactoside alpha-2,3-sialyltransferase 6)
- TSC22D3 (TSC22 domain family member 3)
- WDR7 (WD repeat domain 7)
- WHRN (whirlin)
- ZNF586 (zinc finger protein 586)
- ZNF821 (zinc finger protein 821)
- ZNF83 (zinc finger protein 83)
- ZNF862 (zinc finger protein 862)
- ZNF91 (zinc finger protein 91)

Down-regulated or lower (146):
CASP3, DNAH17, ARHGAP25, ATAD3A, GABRA2, COL6A1, BEX4, KDM4B, CASP6, PPP2R3C, ZNF79, ADAM11, MBNL1, CLTB, USP7, MLNR, LAMB4, QTGAL, ZNF787, STAT5B, LANCL1, PNLIPRP1, ITGA6, ADA, CHL1,
OXA1L, ELSPBP1, METTL4, C19orf53, CAPN1, EXO5, CLCNKB, PPP2R5E, CASP1, CDH19, DPYSL4, ICOS, JMJD6, DPYD, DMAC2L, DUSP4, ACTR2, OPRM1, IFNA14, NTRK2, ARL6IP4, ALX3, MYO1F, LOC100499177, POLG2,
OR2W1, ATG3, AIMP2, CHRNA6, RPAP1, CSF1, EPS15, NOP14-AS1, ABCC6, SNU13, CD40, TNPO2, GM2A, C2CD2, MRPL58, BCR, SPDL1, GPAA1, ADAMTS8, RREB1, HILPDA, GRID2, ZNF324, DOCK6, RAB11FIP2,
CDC14A, SUPV3L1, HUWE1, XBP1, BBIP1, ZNF783, SHB, EYA2, CSNK2A1, SGF29, ELN, MTMR8, TGFB1, TXNRD2, LOC100170939, ZNHIT2, FAM50A, ACYP2, ACVR1, RNPS1, COA1, SLC25A46, PPP1CA, RGS10, EVI2B,
CEND1, ASMT, DRAM1, HTR3A, CSPG5, KRTAP2-4, DHDDS, EFCAB14, NOC2L, FGA, PRDX6, H3C8, ABCC8, STUB1, CYTH1, CHGA, GLRX2, JPT2, CDC25B, ITGA5, TMT1A, SMNDC1, MBD2, MACF1, AASS,
ARF1, SMARCC1, HHEX, DLGAP4, IKBKE, ATXN1, SYDE1, GATA3, FHL2, ZNHIT6, DEFB1, PIK3C3, SLC26A1, DCAF8, ZNHIT3, CRIM1, RBMS1, HSD17B11, SASH3, KCND3, OTOF
